Organism: Homo sapiens
Source: Harmonizome dataset LINCS L1000 CMAP Signatures of Differentially Expressed Genes for Small Molecules
Set type: small molecule perturbation
Association: gene-small molecule associations by differential expression of gene following small molecule perturbation
Measurement: gene expression by L1000 assay

Increased expression (73):
- 1060P11.3
- ABHD6 (abhydrolase domain containing 6, acylglycerol lipase)
- ADM (adrenomedullin)
- AK1 (adenylate kinase 1)
- AREG (amphiregulin)
- ATF3 (activating transcription factor 3)
- BAG3 (BAG cochaperone 3)
- BASP1 (brain abundant membrane attached signal protein 1)
- BTG2 (BTG anti-proliferation factor 2)
- CALM1 (calmodulin 1)
- CASP2 (caspase 2)
- CCN1 (cellular communication network factor 1)
- CD44 (CD44 molecule (IN blood group))
- CD52 (CD52 molecule)
- CDKN1A (cyclin dependent kinase inhibitor 1A)
- CHI3L1 (chitinase 3 like 1)
- CHIC2 (cysteine rich hydrophobic domain 2)
- CLEC11A (C-type lectin domain containing 11A)
- CRISPLD2 (cysteine rich secretory protein LCCL domain containing 2)
- CXCL13 (C-X-C motif chemokine ligand 13)
- CXCL8 (C-X-C motif chemokine ligand 8)
- DDB2 (damage specific DNA binding protein 2)
- DDIT4 (DNA damage inducible transcript 4)
- DNAJB4 (DnaJ heat shock protein family (Hsp40) member B4)
- DUSP14 (dual specificity phosphatase 14)
- EIF5A (eukaryotic translation initiation factor 5A)
- EMP3 (epithelial membrane protein 3 (MAM blood group))
- ETS2 (ETS proto-oncogene 2, transcription factor)
- EZR (ezrin)
- FAM107A (family with sequence similarity 107 member A)
- FAS (Fas cell surface death receptor)
- FASTKD5 (FASTK mitochondrial RNA regulator 5)
- FOSL1 (FOS like 1, AP-1 transcription factor subunit)
- FTH1 (ferritin heavy chain 1)
- GADD45A (growth arrest and DNA damage inducible alpha)
- GADD45B (growth arrest and DNA damage inducible beta)
- GPM6B (glycoprotein M6B)
- HBB (hemoglobin subunit beta)
- HOXA5 (homeobox A5)
- HSPB8 (heat shock protein family B (small) member 8)
- HSPH1 (heat shock protein family H (Hsp110) member 1)
- IER3 (immediate early response 3)
- IER5 (immediate early response 5)
- IGFBP7 (insulin like growth factor binding protein 7)
- INPP1 (inositol polyphosphate-1-phosphatase)
- KRT17 (keratin 17)
- MAFF (MAF bZIP transcription factor F)
- MIR22HG (MIR22 host gene)
- PEG3 (paternally expressed 3)
- PHLDA2 (pleckstrin homology like domain family A member 2)
- PTGDS (prostaglandin D2 synthase)
- PTX3 (pentraxin 3)
- RND3 (Rho family GTPase 3)
- RNF6 (ring finger protein 6)
- RPS27L (ribosomal protein S27 like)
- RRAS2 (RAS related 2)
- RRP12 (ribosomal RNA processing 12 homolog)
- S100A2 (S100 calcium binding protein A2)
- SCGB2A1 (secretoglobin family 2A member 1)
- SERPINE1 (serpin family E member 1)
- SESN1 (sestrin 1)
- SLPI (secretory leukocyte peptidase inhibitor)
- SNAI2 (snail family transcriptional repressor 2)
- SNAPC1 (small nuclear RNA activating complex polypeptide 1)
- SPINK2 (serine peptidase inhibitor Kazal type 2)
- TBPL1 (TATA-box binding protein like 1)
- TFAP2B (transcription factor AP-2 beta)
- TGFA (transforming growth factor alpha)
- TIMM22 (translocase of inner mitochondrial membrane 22)
- TNFRSF12A (TNF receptor superfamily member 12A)
- ZBTB18 (zinc finger and BTB domain containing 18)
- ZBTB43 (zinc finger and BTB domain containing 43)
- ZMAT3 (zinc finger matrin-type 3)

Decreased expression (105):
- ADD3 (adducin 3)
- AFP (alpha fetoprotein)
- AGT (angiotensinogen)
- AHSG (alpha 2-HS glycoprotein)
- AKR1C1 (aldo-keto reductase family 1 member C1)
- AKR1C2 (aldo-keto reductase family 1 member C2)
- AKR1C3 (aldo-keto reductase family 1 member C3)
- ALB (albumin)
- ALCAM (activated leukocyte cell adhesion molecule)
- ALDH1A1 (aldehyde dehydrogenase 1 family member A1)
- AMBP (alpha-1-microglobulin/bikunin precursor)
- ANXA4 (annexin A4)
- ANXA7 (annexin A7)
- APOA2 (apolipoprotein A2)
- APOB (apolipoprotein B)
- APOC3 (apolipoprotein C3)
- APOH (apolipoprotein H)
- APOM (apolipoprotein M)
- ASPM (assembly factor for spindle microtubules)
- BIRC5 (baculoviral IAP repeat containing 5)
- C2CD5 (C2 calcium dependent domain containing 5)
- C4BPA (complement component 4 binding protein alpha)
- C5 (complement C5)
- CCNA2 (cyclin A2)
- CCNB2 (cyclin B2)
- CDC25B (cell division cycle 25B)
- CDK4 (cyclin dependent kinase 4)
- CDKN2C (cyclin dependent kinase inhibitor 2C)
- CFB (complement factor B)
- CFH (complement factor H)
- CTSH (cathepsin H)
- DLGAP5 (DLG associated protein 5)
- DMD (dystrophin)
- DPYSL2 (dihydropyrimidinase like 2)
- ELP1 (elongator acetyltransferase complex subunit 1)
- EPRS1 (glutamyl-prolyl-tRNA synthetase 1)
- FGA (fibrinogen alpha chain)
- FGB (fibrinogen beta chain)
- FGF13 (fibroblast growth factor 13)
- FGG (fibrinogen gamma chain)
- FGL1 (fibrinogen like 1)
- GATM (glycine amidinotransferase)
- GMDS (GDP-mannose 4,6-dehydratase)
- GPC3 (glypican 3)
- HACD2 (3-hydroxyacyl-CoA dehydratase 2)
- HMGA2 (high mobility group AT-hook 2)
- HS2ST1 (heparan sulfate 2-O-sulfotransferase 1)
- HSPD1 (heat shock protein family D (Hsp60) member 1)
- IARS2 (isoleucyl-tRNA synthetase 2, mitochondrial)
- IFITM2 (interferon induced transmembrane protein 2)
- IGF2BP3 (insulin like growth factor 2 mRNA binding protein 3)
- IGFBP1 (insulin like growth factor binding protein 1)
- ITIH2 (inter-alpha-trypsin inhibitor heavy chain 2)
- ITPR2 (inositol 1,4,5-trisphosphate receptor type 2)
- KDELR2 (KDEL endoplasmic reticulum protein retention receptor 2)
- KIF14 (kinesin family member 14)
- KRT81 (keratin 81)
- LAMA4 (laminin subunit alpha 4)
- LAMB1 (laminin subunit beta 1)
- LAMC1 (laminin subunit gamma 1)
- LANCL1 (LanC like glutathione S-transferase 1)
- LIMS1 (LIM zinc finger domain containing 1)
- LPP (LIM domain containing preferred translocation partner in lipoma)
- MACF1 (microtubule actin crosslinking factor 1)
- MAN1A1 (mannosidase alpha class 1A member 1)
- MAP4K4 (mitogen-activated protein kinase kinase kinase kinase 4)
- MPZL1 (myelin protein zero like 1)
- MTUS1 (microtubule associated scaffold protein 1)
- MYO5C (myosin VC)
- NID2 (nidogen 2)
- NR2F2 (nuclear receptor subfamily 2 group F member 2)
- PBK (PDZ binding kinase)
- PCM1 (pericentriolar material 1)
- PDGFD (platelet derived growth factor D)
- PDIA4 (protein disulfide isomerase family A member 4)
- PDIA6 (protein disulfide isomerase family A member 6)
- PHKB (phosphorylase kinase regulatory subunit beta)
- PLCB1 (phospholipase C beta 1)
- PLK1 (polo like kinase 1)
- PON2 (paraoxonase 2)
- PRDX1 (peroxiredoxin 1)
- PROS1 (protein S)
- PSAP (prosaposin)
- PSPH (phosphoserine phosphatase)
- RARRES1 (retinoic acid receptor responder 1)
- RELN (reelin)
- RHOBTB3 (Rho related BTB domain containing 3)
- RNASE4 (ribonuclease A family member 4)
- S100P (S100 calcium binding protein P)
- SERPINA1 (serpin family A member 1)
- SERPINA3 (serpin family A member 3)
- SERPIND1 (serpin family D member 1)
- SERPINE2 (serpin family E member 2)
- SLC29A1 (solute carrier family 29 member 1 (Augustine blood group))
- SPTBN1 (spectrin beta, non-erythrocytic 1)
- TCF12 (transcription factor 12)
- TFPI (tissue factor pathway inhibitor)
- TGFBR2 (transforming growth factor beta receptor 2)
- TM4SF1 (transmembrane 4 L six family member 1)
- TMEM123 (transmembrane protein 123)
- TMEM14A (transmembrane protein 14A)
- TOP2A (DNA topoisomerase II alpha)
- TPM1 (tropomyosin 1)
- TUBB (tubulin beta class I)
- VPS13C (vacuolar protein sorting 13 homolog C)

Set: BRD-K98490050_-666_HEPG2_6.0_h_10.0_um
